Organism: Homo sapiens
Source: Harmonizome dataset Tahoe Therapeutics Tahoe 100M Perturbation Atlas
Set type: drug perturbation
Association: gene-drug perturbation associations by differential expression of gene following drug perturbation
Measurement: gene expression by RNA-seq

Increased expression (100):
- HSP90AB1 (heat shock protein 90 alpha family class B member 1)
- AKAP12 (A-kinase anchoring protein 12)
- SAMD4A (sterile alpha motif domain containing 4A)
- HSP90AA1 (heat shock protein 90 alpha family class A member 1)
- DSPP (dentin sialophosphoprotein)
- HSPD1 (heat shock protein family D (Hsp60) member 1)
- PLOD2 (procollagen-lysine,2-oxoglutarate 5-dioxygenase 2)
- ITGA2 (integrin subunit alpha 2)
- GPC6 (glypican 6)
- GBE1 (1,4-alpha-glucan branching enzyme 1)
- ERRFI1 (ERBB receptor feedback inhibitor 1)
- EXT1 (exostosin glycosyltransferase 1)
- ENO1 (enolase 1)
- SVIL (supervillin)
- ATXN1 (ataxin 1)
- KIF21A (kinesin family member 21A)
- HIVEP2 (HIVEP zinc finger 2)
- NAP1L1 (nucleosome assembly protein 1 like 1)
- SPTBN1 (spectrin beta, non-erythrocytic 1)
- DST (dystonin)
- ITGB1 (integrin subunit beta 1)
- PLCB1 (phospholipase C beta 1)
- CRY1 (cryptochrome circadian regulator 1)
- UBC (ubiquitin C)
- TPM4 (tropomyosin 4)
- FOXP1 (forkhead box P1)
- RUNX1 (RUNX family transcription factor 1)
- PAWR (pro-apoptotic WT1 regulator)
- EIF4G3 (eukaryotic translation initiation factor 4 gamma 3)
- DTNA (dystrobrevin alpha)
- GCLC (glutamate-cysteine ligase catalytic subunit)
- APLP2 (amyloid beta precursor like protein 2)
- PARD3 (par-3 family cell polarity regulator)
- ACSL3 (acyl-CoA synthetase long chain family member 3)
- ZBTB20 (zinc finger and BTB domain containing 20)
- KYNU (kynureninase)
- EHBP1 (EH domain binding protein 1)
- FRMD5 (FERM domain containing 5)
- MBNL2 (muscleblind like splicing regulator 2)
- STK17A (serine/threonine kinase 17a)
- DCBLD2 (discoidin, CUB and LCCL domain containing 2)
- HSP90B1 (heat shock protein 90 beta family member 1)
- ITGA6 (integrin subunit alpha 6)
- HSPA8 (heat shock protein family A (Hsp70) member 8)
- SIPA1L1 (signal induced proliferation associated 1 like 1)
- MCL1 (MCL1 apoptosis regulator, BCL2 family member)
- ABTB2 (ankyrin repeat and BTB domain containing 2)
- SPSB1 (splA/ryanodine receptor domain and SOCS box containing 1)
- IGF2BP2 (insulin like growth factor 2 mRNA binding protein 2)
- MKLN1 (muskelin 1)
- DUSP6 (dual specificity phosphatase 6)
- ZSWIM6 (zinc finger SWIM-type containing 6)
- LRRTM4 (leucine rich repeat transmembrane neuronal 4)
- DOCK4 (dedicator of cytokinesis 4)
- NEDD9 (neural precursor cell expressed, developmentally down-regulated 9)
- CEMIP2 (cell migration inducing hyaluronidase 2)
- ARIH1 (ariadne RBR E3 ubiquitin protein ligase 1)
- P4HA1 (prolyl 4-hydroxylase subunit alpha 1)
- PDLIM5 (PDZ and LIM domain 5)
- GOLGB1 (golgin B1)
- JMJD1C (jumonji domain containing 1C)
- RERE (arginine-glutamic acid dipeptide repeats)
- NEDD4L (NEDD4 like E3 ubiquitin protein ligase)
- LARGE1 (LARGE xylosyl- and glucuronyltransferase 1)
- FAM107B (family with sequence similarity 107 member B)
- ARHGAP21 (Rho GTPase activating protein 21)
- CTNNA1 (catenin alpha 1)
- RALGAPA2 (Ral GTPase activating protein catalytic subunit alpha 2)
- EEF1A1 (eukaryotic translation elongation factor 1 alpha 1)
- MBNL1 (muscleblind like splicing regulator 1)
- ZBTB38 (zinc finger and BTB domain containing 38)
- SYNE1 (spectrin repeat containing nuclear envelope protein 1)
- GMDS (GDP-mannose 4,6-dehydratase)
- TRIP12 (thyroid hormone receptor interactor 12)
- ABAT (4-aminobutyrate aminotransferase)
- HERC4 (HECT and RLD domain containing E3 ubiquitin protein ligase 4)
- EEF2 (eukaryotic translation elongation factor 2)
- RFX3 (regulatory factor X3)
- PTPRK (protein tyrosine phosphatase receptor type K)
- AKAP13 (A-kinase anchoring protein 13)
- ARL15 (ARF like GTPase 15)
- LCOR (ligand dependent nuclear receptor corepressor)
- ARID5B (AT-rich interaction domain 5B)
- LDHA (lactate dehydrogenase A)
- LRBA (LPS responsive beige-like anchor protein)
- TUSC3 (tumor suppressor candidate 3)
- HSPA1A (heat shock protein family A (Hsp70) member 1A)
- HDAC4 (histone deacetylase 4)
- PLEC (plectin)
- LOC112694756 (uncharaterized LOC112694756)
- ASPH (aspartate beta-hydroxylase)
- KAT6B (lysine acetyltransferase 6B)
- MALRD1 (MAM and LDL receptor class A domain containing 1)
- KMT2C (lysine methyltransferase 2C)
- ERN1 (endoplasmic reticulum to nucleus signaling 1)
- RPS6KA3 (ribosomal protein S6 kinase A3)
- ENPP1 (ectonucleotide pyrophosphatase/phosphodiesterase 1)
- MAP1B (microtubule associated protein 1B)
- DNAJA1 (DnaJ heat shock protein family (Hsp40) member A1)
- ROBO1 (roundabout guidance receptor 1)

Decreased expression (100):
IGF2 SERPINA1 C3 SERPINE1 MT2A SERPINA3 TPT1 APOB TIMP1 RPS12 SLC38A2 RPL37A RPS19 DLC1 HMGA1 TMSB10 DDIT4 RPL11 RPS8 NKD1 RPS25 RPL31 APOE RPL7A PTMA
RPS6 NDRG1 MAML2 RPS29 RPLP2 AMBP ELL2 FBF1 B2M EML4 RPS21 GOLGA4 TRIM26 RBM25 EIF1 RPS10 GAPDH RPS24 GDF15 RPL35A PTCHD4 A2M GPAM RPLP1 PTPN12
RPL36A RPL26 VDAC1 APOA2 MDM2 RPL5 TBL1XR1 FN1 RPS17 MARCKS CST3 RPL28 CCNL1 EGR1 CAMK2N1 IER3 SOD2 SCD ASH1L ID2 FBXO11 VEGFA RPS14 COX4I1 MALT1
FNDC3B RAI14 BRD2 DHRS3 CYB5R3 PPFIBP1 MBNL3 SLC6A14 VPS54 ZFHX3 ESF1 HNRNPH3 TOX3 ACTG1 EPB41L2 CD2AP LCN2 MYL12A H1-0 PGK1 CSDE1 RBPJ WTAP CRLS1 RPS16

Gene list: AZD2858_HepG2/C3A
AZD2858 perturbation in HepG2/C3A cell line (Tahoe Therapeutics)
